Organism: Homo sapiens
Source: Harmonizome dataset Carcinogenome Chemical Perturbation Carcinogenicity Signatures
Set type: small molecule perturbation
Association: gene-small molecule perturbation associations by differential expression of gene following small molecule perturbation
Measurement: gene expression by L1000 assay

Increased expression (53):
- NUDT9 (nudix hydrolase 9)
- PMM2 (phosphomannomutase 2)
- CLPX (caseinolytic mitochondrial matrix peptidase chaperone subunit X)
- CBR3 (carbonyl reductase 3)
- CXCL2 (C-X-C motif chemokine ligand 2)
- UBQLN2 (ubiquilin 2)
- MAP7 (microtubule associated protein 7)
- CEP57 (centrosomal protein 57)
- SYNGAP1 (synaptic Ras GTPase activating protein 1)
- GPER1 (G protein-coupled estrogen receptor 1)
- SHC1 (SHC adaptor protein 1)
- BLCAP (BLCAP apoptosis inducing factor)
- MAD2L1 (mitotic arrest deficient 2 like 1)
- KIF20A (kinesin family member 20A)
- MYL11 (myosin light chain 11)
- NT5DC2 (5'-nucleotidase domain containing 2)
- WDTC1 (WD and tetratricopeptide repeats 1)
- NIP7 (nucleolar pre-rRNA processing protein NIP7)
- MKNK1 (MAPK interacting serine/threonine kinase 1)
- CASC3 (CASC3 exon junction complex subunit)
- CHN1 (chimerin 1)
- NOSIP (nitric oxide synthase interacting protein)
- CCNA2 (cyclin A2)
- SNX6 (sorting nexin 6)
- TREM1 (triggering receptor expressed on myeloid cells 1)
- INTS11 (integrator complex subunit 11)
- RACGAP1 (Rac GTPase activating protein 1)
- TRAM2 (translocation associated membrane protein 2)
- SAA2 (serum amyloid A2)
- TNNC2 (troponin C2, fast skeletal type)
- IL7 (interleukin 7)
- GRSF1 (G-rich RNA sequence binding factor 1)
- GRAMD4 (GRAM domain containing 4)
- TIMM22 (translocase of inner mitochondrial membrane 22)
- CDK19 (cyclin dependent kinase 19)
- CCL2 (C-C motif chemokine ligand 2)
- IMPA2 (inositol monophosphatase 2)
- DBR1 (debranching RNA lariats 1)
- PRPS2 (phosphoribosyl pyrophosphate synthetase 2)
- PSG6 (pregnancy specific beta-1-glycoprotein 6)
- MYL1 (myosin light chain 1)
- HEBP1 (heme binding protein 1)
- PLSCR3 (phospholipid scramblase 3)
- LAP3 (leucine aminopeptidase 3)
- ZNF263 (zinc finger protein 263)
- S100A12 (S100 calcium binding protein A12)
- YTHDF2 (YTH N6-methyladenosine RNA binding protein F2)
- GK (glycerol kinase)
- ADAT1 (adenosine deaminase tRNA specific 1)
- SPAG7 (sperm associated antigen 7)
- STOM (stomatin)
- CYB5R1 (cytochrome b5 reductase 1)
- RNPEP (arginyl aminopeptidase)

Decreased expression (42):
- GNAS (GNAS complex locus)
- CDKN1B (cyclin dependent kinase inhibitor 1B)
- CNDP2 (carnosine dipeptidase 2)
- LDHD (lactate dehydrogenase D)
- CCNB2 (cyclin B2)
- HAT1 (histone acetyltransferase 1)
- SLC25A13 (solute carrier family 25 member 13)
- BPHL (biphenyl hydrolase like)
- WASHC4 (WASH complex subunit 4)
- OXA1L (OXA1L mitochondrial inner membrane insertase)
- ACAA1 (acetyl-CoA acyltransferase 1)
- ACTR8 (actin related protein 8)
- CCNH (cyclin H)
- EIF5 (eukaryotic translation initiation factor 5)
- HLA-DMA (major histocompatibility complex, class II, DM alpha)
- SOX17 (SRY-box transcription factor 17)
- FRZB (frizzled related protein)
- RAP1B (RAP1B, member of RAS oncogene family)
- NISCH (nischarin)
- DYNC1I2 (dynein cytoplasmic 1 intermediate chain 2)
- TBC1D31 (TBC1 domain family member 31)
- SLC35F2 (solute carrier family 35 member F2)
- KCNJ16 (potassium inwardly rectifying channel subfamily J member 16)
- CCDC181 (coiled-coil domain containing 181)
- PNMA8A (PNMA family member 8A)
- MFNG (MFNG O-fucosylpeptide 3-beta-N-acetylglucosaminyltransferase)
- MAP4K4 (mitogen-activated protein kinase kinase kinase kinase 4)
- CLTB (clathrin light chain B)
- SCCPDH (saccharopine dehydrogenase (putative))
- SPAG4 (sperm associated antigen 4)
- VPREB3 (V-set pre-B cell surrogate light chain 3)
- CSK (C-terminal Src kinase)
- IDH1 (isocitrate dehydrogenase (NADP(+)) 1)
- IL5 (interleukin 5)
- ZBED8 (zinc finger BED-type containing 8)
- ITGB1BP1 (integrin subunit beta 1 binding protein 1)
- PPM1H (protein phosphatase, Mg2+/Mn2+ dependent 1H)
- CXCR5 (C-X-C motif chemokine receptor 5)
- TNN (tenascin N)
- CHD7 (chromodomain helicase DNA binding protein 7)
- TXNDC9 (thioredoxin domain containing 9)
- PCYOX1L (prenylcysteine oxidase 1 like)

Set: CRCGN014_HEPG2_3H:A11
metronidazole 41.0 um perturbation at 3 h in HEPG2 (Carcinogenome)
